Organism: Homo sapiens
Source: Harmonizome dataset Tahoe Therapeutics Tahoe 100M Perturbation Atlas
Set type: drug perturbation
Association: gene-drug perturbation associations by differential expression of gene following drug perturbation
Measurement: gene expression by RNA-seq

Increased expression (100):
HSP90B1, HSPA5, ASPH, KCNMA1, TRIO, GRB10, SLC5A3, FAM13A, ABL2, INTS6, STC2, CRIM1, HILPDA, LMNA, CXCL8, ZSWIM6, SLC2A3, ERRFI1, MYOF, GBE1, HSP90AA1, ERO1A, NDRG1, PLOD2, EZR,
ENO1, PLIN2, NPM1, FOSB, PPP1R15A, SPAG9, SPTBN1, PDIA4, LIMCH1, PTMA, CANX, NRG1, P4HA1, GFPT1, SQSTM1, FOS, ATP1B1, CADM1, ZC3HAV1, SEMA4A, CD55, FMNL2, ESYT2, SSBP2, IGFBP3,
IFRD1, FN1, S100A10, AKAP12, HIVEP2, MGAT5, CAPZA2, CTBP2, WSB1, SOX9, YWHAE, MCL1, FLNB, LOC102724023, DUSP10, ATF3, ZFP36L1, KDM3A, AFDN, HSPA8, HSP90AB1, JUN, XPO1, YWHAZ, BZW1,
NFE2L1, ANXA2, AHNAK, BNIP3L, AHNAK2, MACF1, SLC35F3, ERO1B, MRPS6, AGPAT4, HSPH1, CTNNA1, ABLIM1, DDIT4, B2M, SGMS2, RYBP, EMP1, SPTAN1, TTC19, PARP14, PGK1, LOXL2, PSD3, DDX60

Decreased expression (100):
- GAPDH (glyceraldehyde-3-phosphate dehydrogenase)
- PTGS2 (prostaglandin-endoperoxide synthase 2)
- HIF1A (hypoxia inducible factor 1 subunit alpha)
- OSMR (oncostatin M receptor)
- CYP1B1 (cytochrome P450 family 1 subfamily B member 1)
- NRP1 (neuropilin 1)
- TMEM165 (transmembrane protein 165)
- ITGA2 (integrin subunit alpha 2)
- EXT1 (exostosin glycosyltransferase 1)
- TMEM156 (transmembrane protein 156)
- SYT1 (synaptotagmin 1)
- PHLDA1 (pleckstrin homology like domain family A member 1)
- MT2A (metallothionein 2A)
- GLIS3 (GLIS family zinc finger 3)
- ABCA1 (ATP binding cassette subfamily A member 1)
- ITGA1 (integrin subunit alpha 1)
- ETV6 (ETS variant transcription factor 6)
- HMGA2 (high mobility group AT-hook 2)
- SMOX (spermine oxidase)
- TFPI (tissue factor pathway inhibitor)
- SOS1 (SOS Ras/Rac guanine nucleotide exchange factor 1)
- PELO (pelota mRNA surveillance and ribosome rescue factor)
- ETNK1 (ethanolamine kinase 1)
- RUNX2 (RUNX family transcription factor 2)
- HS2ST1 (heparan sulfate 2-O-sulfotransferase 1)
- GPCPD1 (glycerophosphocholine phosphodiesterase 1)
- PRRC2C (proline rich coiled-coil 2C)
- FOXP1 (forkhead box P1)
- MCTP2 (multiple C2 and transmembrane domain containing 2)
- COG5 (component of oligomeric golgi complex 5)
- FTH1 (ferritin heavy chain 1)
- PTBP3 (polypyrimidine tract binding protein 3)
- MBD5 (methyl-CpG binding domain protein 5)
- NPC1 (NPC intracellular cholesterol transporter 1)
- AKAP9 (A-kinase anchoring protein 9)
- CAB39 (calcium binding protein 39)
- CDCP1 (CUB domain containing protein 1)
- UBE2K (ubiquitin conjugating enzyme E2 K)
- FAF2 (Fas associated factor family member 2)
- CD44 (CD44 molecule (IN blood group))
- KLHL5 (kelch like family member 5)
- ZBTB20 (zinc finger and BTB domain containing 20)
- ETV1 (ETS variant transcription factor 1)
- P4HB (prolyl 4-hydroxylase subunit beta)
- KSR1 (kinase suppressor of ras 1)
- B4GALT5 (beta-1,4-galactosyltransferase 5)
- CENPF (centromere protein F)
- IL6ST (interleukin 6 cytokine family signal transducer)
- LRP5 (LDL receptor related protein 5)
- NRIP1 (nuclear receptor interacting protein 1)
- MAP3K9 (mitogen-activated protein kinase kinase kinase 9)
- VMP1 (vacuole membrane protein 1)
- TAS2R14 (taste 2 receptor member 14)
- GOLGA4 (golgin A4)
- AHR (aryl hydrocarbon receptor)
- SEMA3A (semaphorin 3A)
- TXNRD1 (thioredoxin reductase 1)
- SIPA1L1 (signal induced proliferation associated 1 like 1)
- ASH1L (ASH1 like histone lysine methyltransferase)
- GCC2 (GRIP and coiled-coil domain containing 2)
- HPCAL1 (hippocalcin like 1)
- FNBP1 (formin binding protein 1)
- TSC22D1 (TSC22 domain family member 1)
- SREK1 (splicing regulatory glutamic acid and lysine rich protein 1)
- TBC1D8 (TBC1 domain family member 8)
- PTPN12 (protein tyrosine phosphatase non-receptor type 12)
- CCDC91 (coiled-coil domain containing 91)
- NTN4 (netrin 4)
- AVL9 (AVL9 cell migration associated)
- ADD3 (adducin 3)
- SPRED1 (sprouty related EVH1 domain containing 1)
- CPEB4 (cytoplasmic polyadenylation element binding protein 4)
- SEPTIN9 (septin 9)
- ZMYND8 (zinc finger MYND-type containing 8)
- ZCCHC7 (zinc finger CCHC-type containing 7)
- RHOBTB3 (Rho related BTB domain containing 3)
- SSH1 (slingshot protein phosphatase 1)
- ATP2B4 (ATPase plasma membrane Ca2+ transporting 4)
- DLG1 (discs large MAGUK scaffold protein 1)
- TM9SF3 (transmembrane 9 superfamily member 3)
- DOCK5 (dedicator of cytokinesis 5)
- PABPC1 (poly(A) binding protein cytoplasmic 1)
- CDC27 (cell division cycle 27)
- ACBD3 (acyl-CoA binding domain containing 3)
- FAM3C (FAM3 metabolism regulating signaling molecule C)
- MON2 (MON2 regulator of endosome-to-Golgi trafficking)
- UBE2H (ubiquitin conjugating enzyme E2 H)
- VEGFA (vascular endothelial growth factor A)
- RB1CC1 (RB1 inducible coiled-coil 1)
- MGST1 (microsomal glutathione S-transferase 1)
- SEC31A (SEC31 homolog A, COPII component)
- ANKRD17 (ankyrin repeat domain 17)
- BIRC6 (baculoviral IAP repeat containing 6)
- EPN2 (epsin 2)
- ZNF644 (zinc finger protein 644)
- MKI67 (marker of proliferation Ki-67)
- EFNA5 (ephrin A5)
- ANKRD12 (ankyrin repeat domain 12)
- PLPP6 (phospholipid phosphatase 6)
- SPRED2 (sprouty related EVH1 domain containing 2)

Set: Lumateperone (tosylate)_SW 900
Lumateperone (tosylate) perturbation in SW 900 cell line (Tahoe Therapeutics)
